Gene list: Wdr5 Win Site Interactome GSE150400 1
Species: Homo sapiens
Database: Enrichr library RNAseq Automatic GEO Signatures Human
Study: GSE150400
Set type: genes differentially expressed between conditions of a GEO RNA-seq study

Up-regulated or higher (250):
TMSB10, EFNB1, CKAP2, ARL6IP1, VIM, CDC42SE1, ATP2B4, ALDOA, TRAF4, DMRTA1, KIF20A, S100A16, CELF2, RRM2B, EDA2R, H2AZ1, PBX1, GLRB, SETD1B, GPX1, APLP2, VLDLR, RPLP0, OSMR, SEMA3C,
F2RL2, BIRC5, PHGDH, LGR4, MAF, NINJ1, PTEN, DENND5A, STAT3, PPP1R15A, UNC5B, GSTP1, SLFN5, EIF4A1, H3C3, FAS, EPC1, CAV1, SGK1, SESN1, EEF1A1, HMMR, H3-3B, SESN3, MRC2,
NEFL, PNRC1, MARCKSL1, PTPN13, PPP2R5A, GJA1, PTP4A1, CCNB1, THBS1, SQSTM1, MFAP2, RPS20, AR, NDRG1, CTDSP2, CALR, ARHGAP21, ITGAV, UBB, ARHGAP31, TAX1BP3, HIF1A, NRIP1, EIF4G2, RNF150,
MAP4K4, HMGB1, MDM2, SMIM14, CPE, PSMA7, JAG1, EFEMP1, ID3, EGR1, CHD4, MDC1, PRR16, MMP13, APAF1, MXD4, PARD6G, FTL, PLXNA3, SERPINE2, EIF4EBP2, FAM107B, NDC80, CPNE1, TUBA1A,
RSF1, MAGED1, PLEKHO2, CACNA2D1, RGMA, CCNG2, CALM3, ACTB, CLIC1, GPX8, MAP1A, MYL6, PDGFRA, ATP5F1B, CTNNB1, STAT1, TP53, CLIP2, FGFR1, UBA1, ZEB1, TNFAIP6, ASMTL, SEPTIN11, MSN,
UNKL, POLH, CCDC144NL, CENPF, DHRS2, PPP1R10, PGK1, NASP, MAP2, HMGN2, VCL, TET2, KIF2C, CADM3, PIK3R3, GCLC, AP2M1, PPM1D, DDIT4, PSRC1, H2BC3, VCP, BCL2L12, GALNT10, SPAG5,
SLC25A5, BTG2, EPHA5, CAMK2D, IMPDH2, AEN, MCC, KLF7, INKA2, CCDC80, NR1D1, YPEL2, KITLG, COL5A2, SLCO2A1, PCDH7, TUBA1B, SEPHS1, AHNAK, CDCA8, PMP22, PGRMC1, ATP1B1, XPC, LOX,
RDH10, CHCHD7, SERPINE1, PRDX1, FLRT2, CLEC2B, ELL2, FAT4, TRIB2, LDHA, NQO1, CCNF, AKR1A1, EIF1, COL11A1, KHDRBS3, TPM1, KIF21A, CDKN1A, ARRDC3, TOP2A, B2M, GAPDH, ANXA7, TMTC1,
ARHGAP19, CD44, SHC1, RNF145, PLAG1, PSME2, PLOD2, F2R, TPI1, TUBB6, LRATD2, PCK2, NEU1, PLXDC2, TSPAN3, NRP1, FST, SEMA3E, RABGGTB, PGM2L1, SNN, KIF4A, MAML2, BP-21264C1.1, PPIA,
SMARCA2, XYLT1, PIK3IP1, OGA, ACKR3, UACA, ACY1, PRC1, ARHGEF40, TP53INP1, H2AZ2, CCDC88A, AASS, ADGRL3, THY1, AP000769.1, FDXR, NBPF26, PLAGL1, LDLRAD4, UBBP4, CALM1, UBC, LRRC75A, FSTL1

Down-regulated or lower (250):
ABHD8 ABI3 ACOT4 ADCK2 ADNP2 AKAP1 AMIGO1 ANKRD1 APH1B AQP1 ARHGEF1 ARHGEF25 ARL10 ARL2 ARPIN ARSI ASTN1 ATP6V0E2 ATP8B3 ATP9A BAIAP2L1 BATF3 BEND3 BMP4 BRD3OS
BRI3BP CACNG7 CARD11 CC2D1A CCBE1 CCT4 CCT7 CELSR2 CFAP97 CGN COMMD9 CPA4 CSTF2 CYB561 CYP26B1 DBNDD1 DBNDD2 DDX47 DFFA DHX16 DHX40 DHX57 DIXDC1 DLG3 DMKN
DMTN DNAAF11 DNAJA4 DNAJC22 DNAL1 ECSIT EEF1G EEF2 EIF4G3 ERAL1 EXD2 FAM204A FBXO41 FERRY3 FIG4 FLG FSD1 FYCO1 GALNT6 GDPD5 GHDC GJB3 GPR156 GSDMD HEATR1
HOXA7 HSPBP1 IFT38 IGF2BP1 IGLON5 IGSF3 IGSF9 IL17RC INPP4B INTS14 ITGB4 KCNA2 KCNC4 KIAA1671 KIF3B KIF5C KRT80 LIF LNX1 LOXL3 LRRC23 LRRC49 LRRN1 LY6K MAN2A2
MANEAL MAP4K2 MARCHF9 MED24 MGAT3 MISP MKS1 MPP2 MSI1 MYC MYEF2 MYEOV NACA NAGPA NFATC4 NOTUM NUP210 NUP214 NYNRIN OAS3 PATJ PGAP4 PICK1 PIK3AP1 PKN1
PKN3 PKP2 PLEKHA2 PLEKHG4 PNMA6A PNPLA6 PODXL2 POLR1F PPARA PPP1R26 PPP1R9A PRR36 PRRT3 PTGIS PUM1 QNG1 RAB11FIP4 RAB36 RACK1 RAD50 RARG RBM19 RIMBP3 RIMS4 RNF220
RNF43 RPL10A RPL11 RPL13 RPL15 RPL17 RPL18 RPL22L1 RPL23 RPL24 RPL26 RPL27 RPL29 RPL31 RPL32 RPL34 RPL35 RPL35A RPL36 RPL36A RPL37 RPL37A RPL38 RPL41 RPL5
RPL6 RPL7 RPL7A RPL7L1 RPL8 RPL9 RPL9P8 RPS10 RPS14 RPS15 RPS15A RPS17 RPS18 RPS24 RPS3 RPS3A RPS4X RPS6 RPS7 RPS8 RPTOR SAMD12 SAMD9 SCAMP5 SCRN3
SEC23B SEPTIN3 SERBP1 SF3B3 SHFL SHOC1 SKIC2 SLC37A1 SLC46A1 SNRPB SPR SPTBN2 STK36 STXBP2 SYNGR1 SYNGR3 SYT11 TARS2 TCTN2 TDRD7 TMC6 TMEM25 TMEM54 TNFAIP2 TOR4A
TP53INP2 TRIM47 TRO TTC27 UBE2D4 UBE3B UGT8 UNC13D UROD UTP20 VAC14 VASH1 VPS41 VPS50 WDR81 ZBTB21 ZDHHC23 ZDHHC6 ZFP41 ZFYVE26 ZMYND8 ZNF215 ZNF514 ZNF620 ZNF853
